Gene set: Alexidine
Species: Homo sapiens
Database: Enrichr library LINCS L1000 Chem Pert Consensus Sigs
Set type: genes differentially expressed after treatment with a drug or compound
Resource: https://maayanlab.cloud/sigcom-lincs/#/Download

Up-regulated or higher (245):
COL15A1, TPSB2, DDIT4, TXNIP, HSPB8, ARHGEF40, RGS13, CHMP4A, ITIH5, SPRY1, ALOX5AP, PSAT1, PFKFB3, COL9A3, NINJ2, S100A6, NAT1, ARHGEF2, ZHX2, CREB3L1, ZBTB18, FGD6, GAS7, SPATS2L, TPSAB1,
LEFTY1, MAP7, TSC22D3, HOXB7, CCL20, APOD, CHD7, SLC7A11, QPRT, TFF1, HMOX1, LRIG1, LPL, STXBP6, MGP, RNASE1, OLFM4, PNOC, MGLL, TERF2, PLA2G2A, EIF2S3, AKR7A2, CKB, IFI6,
CFD, CEACAM6, VIL1, NOX1, E2F2, EML3, DMD, FEZ1, RPL36, SFRP4, JCHAIN, COL5A2, JMJD1C, MSLN, XYLT1, SERPINE2, DIAPH2, TFF3, THAP11, BIRC3, CCL2, SLC7A5, ICAM1, LGALS4, RGS5,
FMOD, OTULINL, DIXDC1, CHRDL1, IGFBP6, LPXN, ACE2, TFPI2, NUP85, ABCC4, STT3A, ADAMTS1, GSN, DES, DEFA5, KLK11, LCN2, FUCA1, FABP5, NQO1, GAB2, ZCCHC24, DPYSL3, ATF4, CPE,
GPC4, ASNS, CHEK1, GALNT6, BIK, LIMA1, GPA33, PREPL, AOC1, HERPUD1, GIPC2, RPIA, MTMR11, HOXB6, FUT8, FXYD1, TGFBR3, CEACAM7, GEM, CRISPLD2, SRPX, F3, MEP1A, LTA4H, COL14A1,
MAGED2, MYH11, QDPR, COMP, EHF, SULT1C2, HSPA4, AQP1, SPARC, RUBCNL, MTHFD2, PDGFD, LGALS8, GALNT7, ATP8A1, CARD10, CDKN2A, LAMA3, UBE3C, RAPGEF5, PSMB3, LTBP3, AP2B1, NMU, FBLN1,
GUCY2C, LGALS3, COLEC12, TRPM4, LAMA4, TNFRSF21, LEF1, FOXF1, LHFPL6, BCL2, EPHB3, MATN2, SPINK1, PIP4K2B, DMBT1, RBPMS, EIF4EBP1, SLC7A1, ATP10B, MYO1D, CFTR, ACAT2, RELB, SATB2, ADO,
CAPG, CLCA1, PAK1, CXCL12, BHLHE40, CDH17, KBTBD11, SLC26A3, DEPTOR, MECOM, NCK2, TSPAN7, AGR2, ACKR1, LDHB, IGF1, KCTD12, HK2, SLC44A4, KIF16B, SCYL3, DNMBP, MFAP4, CEACAM5, ACTB,
BMP2, PLAT, LGALS1, SOD3, RRAS, IFITM1, MX1, CRIP1, PIGR, SORL1, XBP1, ITGA6, SOX9, TNFRSF10B, TTC3, DCHS1, SH3YL1, TP53, PCM1, IFI44L, SCRN1, SORBS1, PCGF2, ALDH1A2, PLN,
SCNN1A, SPINK4, IRF8, APOLD1, IGFBP2, KCNE4, CCND2, PLA1A, TSPAN8, GATA6, MLPH, TRIB3, GFPT1, ANKRD10, NECTIN3, GSTP1, ENPP2, NFU1, EPHB2, GALNT12

Down-regulated or lower (246):
ABCD3, ACP5, ACSL1, ADH1A, ADM, AFM, AKAP12, AKIRIN1, ALB, ALDOB, ANGPTL3, ANPEP, ANXA10, AOX1, APMAP, APOC1, AQP3, AQP9, ARHGAP29, ARL6IP1, ASAP2, ATP6V0E2, ATP6V1A, BCHE, BEX4,
BGN, CALML5, CAPZA2, CAST, CAV2, CCL18, CCL8, CCN1, CCN2, CCNC, CCNE2, CCNF, CCR2, CD38, CD59, CDC25B, CDC7, CDH3, CDK5R1, CFHR2, CHI3L1, CHN1, CHST1, CKS2, CLC,
CLDN7, CLGN, CP, CTSL, CXADR, CXCL13, CXCL9, CYP26B1, CYP2C8, CYP2E1, CYP3A4, CYP3A7, DAPK1, DHRS2, DIO1, DMXL2, DSP, DUSP1, DUSP3, DYRK3, EEF1A2, EFHD1, EFNB3, EGR1, EN1,
ENOPH1, ENTPD3, ENTPD6, F12, F9, FAM3C, FAM8A1, FCGR3B, FERMT2, FGA, FGB, FGF9, FGG, FKBP1B, FMO3, FOXC1, FSCN1, FZD6, GABRP, GALNT1, GALNT11, GBE1, GBP1, GC, GCH1,
GINS1, GLDC, GNLY, GOLGA8A, GPC1, GPM6B, GPR37, GRAMD1C, GRWD1, GUCY1A1, HAS2, HELLS, HOMER1, HPD, HPGD, HSD11B1, IARS2, IGFBP1, INA, INHBB, ITIH2, KAZN, KCNJ8, KLHDC3, KLK5,
KRT14, KRT15, KRT16, KRT17, KRT23, KRT5, KRT7, LAPTM4B, LBH, LEPROT, LXN, LY6D, LY6E, LYPD3, LZTFL1, MAGEA3, MAGEA6, MAN1A2, MARCKS, MBOAT2, MFAP3L, MICAL2, MINPP1, MMP11, MMP12,
MMP9, MPPED2, MSL1, MSMO1, MSRB1, MT1E, MT1F, MT1X, MUC1, MYH10, NEBL, NELL2, NRN1, NSG1, OPN3, ORM1, PCNA, PCSK1N, PDE8B, PEG3, PFN2, PIK3C3, PLAAT1, PLG, PLK2,
PLOD2, PON1, PPBP, PPP4R1, RAB5IF, RAD21, RAPGEF2, RBP1, RBP4, RGS4, RHOB, RNF139, RPA3, RRAGD, RRM2, RUFY3, S100A8, S100P, SAA4, SCGB2A2, SCN3A, SDC1, SDC2, SERPINB3, SERPINB4,
SERPINB5, SERPING1, SLC25A14, SLC27A5, SLC6A14, SLC6A8, SLPI, SMYD2, SNAI2, SOSTDC1, SQLE, SS18L1, STAT4, STMN1, TBC1D9, TDO2, TERT, TES, TEX10, TFR2, TFRC, TIMM22, TMEM106B, TMEM14A, TMEM231,
TMEM45A, TMEM50A, TOP1, TRAPPC8, TRIB2, TRIM29, TRPS1, TSPYL5, TUBB2A, TXNL1, TYRP1, UBR2, UGP2, UGT2B4, UST, UTP3, VEGFA, WDR7, WIPI2, YTHDF1, ZNF512B
